Set: CPC001 VCAP 6H-ergonovine-10.0
Species: Homo sapiens
Database: Enrichr library LINCS L1000 Chem Pert
Set type: genes differentially expressed after treatment with a drug or compound
Resource: https://clue.io/

Up-regulated or higher (4):
- CPNE6 (copine 6)
- NEU2 (neuraminidase 2)
- CEP97 (centrosomal protein 97)
- ATXN10 (ataxin 10)

Down-regulated or lower (5):
DDX17, ISYNA1, ITCH, LHCGR, PPAT
